Organism: Homo sapiens
Source: Enrichr library HDSigDB Human 2021
Set type: gene signatures collected for Huntington's disease research
Resource: https://www.hdinhd.org/

Genes (103):
MSX1, ACAA2, PCOLCE2, EPHX1, TGFBI, NXN, CPQ, KCNE2, MYO7A, SLC4A5, SLC26A11, MGP, TTR, ELOVL7, TRPV4, SPINT2, ACACB, CPED1, CFAP44, TCN2, LGALS3BP, ABCA4, LBP, PRR32, LEPR,
SYNE2, PLTP, TPSAB1, CAB39L, SULF1, FADS1, FANCM, OTX2, TXNIP, TMPRSS11A, PERP, CARD9, NID2, INMT, NEK11, LRP10, TMEM72, KL, CALML4, CLDN2, TBC1D9, RNASET2, ITGB5, COL9A3, EZR,
SOSTDC1, PCOLCE, RBP1, STRA6, ACAD8, GC, FZD4, PGPEP1, SGMS2, CCND3, ECRG4, MXRA8, ACE, PRLR, KLHDC7A, STEAP1B, KIF9, COL8A2, ATP6V0E1, TMEM237, FOLR1, F13A1, LUM, SLC39A12, RSPH9,
VWA3A, CSRP2, CFH, ST6GALNAC2, FHAD1, STEAP1, SPATA17, EFS, SLC24A5, DUSP22, KDR, CLDN1, CDH3, GGH, F5, NOTCH2, FXYD1, SLC6A20, COL8A1, DNALI1, WFDC2, TPSB2, PBXIP1, CTSC, HEMK1,
SLCO1C1, STEAP2, TTC21A

Set: Choroid Plexus Gene Markers PMID17151600
Study: PMID:17151600
